Organism: Homo sapiens
Source: Enrichr library LINCS L1000 Chem Pert
Set type: genes differentially expressed after treatment with a drug or compound
Resource: https://clue.io/

Up-regulated or higher (61):
AGO2 ARF3 NPHP4 HTR3A IKZF1 CST8 ZNF862 ITGB5 CRK XBP1 CDADC1 HMBS ADRB3 CDKN2A CHRNB1 EPB41L2 CLEC4A NDUFAF5 CBLL1 C2orf68 NEDD4L ESR1 AK2 ANKRD12 CD81
NOP14-AS1 CHRDL1 GCAT RAB11FIP2 GNB5 HSPA13 CORIN CA12 NPRL3 C5 RASGRF1 C6orf62 GHITM ITGB6 CCL25 FAM184A ZNF83 ABCA5 APOE TRIM13 ARHGAP28 CASP6 SMARCD2 CCDC25 ALDH6A1
PRB1 ADCYAP1 KRIT1 NIT1 KCNK7 CENPM CREB1 SCARB1 NUP188 ARPC4 ACTL7B

Down-regulated or lower (56):
- AASS (aminoadipate-semialdehyde synthase)
- ANAPC5 (anaphase promoting complex subunit 5)
- ASAH1 (N-acylsphingosine amidohydrolase 1)
- CASKIN2 (CASK interacting protein 2)
- CETN3 (centrin 3)
- CHRD (chordin)
- CLCNKB (chloride voltage-gated channel Kb)
- CLEC16A (C-type lectin domain containing 16A)
- CORO1A (coronin 1A)
- CTTN (cortactin)
- DDR2 (discoidin domain receptor tyrosine kinase 2)
- DPF2 (double PHD fingers 2)
- DSN1 (DSN1 component of MIS12 kinetochore complex)
- DYRK1B (dual specificity tyrosine phosphorylation regulated kinase 1B)
- EPB41L1 (erythrocyte membrane protein band 4.1 like 1)
- EPS8 (EGFR pathway substrate 8, signaling adaptor)
- FERMT2 (FERM domain containing kindlin 2)
- GJD2 (gap junction protein delta 2)
- GPD2 (glycerol-3-phosphate dehydrogenase 2)
- HLA-DOA (major histocompatibility complex, class II, DO alpha)
- IGFBP6 (insulin like growth factor binding protein 6)
- IL16 (interleukin 16)
- INPP1 (inositol polyphosphate-1-phosphatase)
- IQCC (IQ motif containing C)
- IQSEC3 (IQ motif and Sec7 domain ArfGEF 3)
- IREB2 (iron responsive element binding protein 2)
- ITCH (itchy E3 ubiquitin protein ligase)
- ITGB3 (integrin subunit beta 3)
- JMJD7 (jumonji domain containing 7)
- KRTAP9-9 (keratin associated protein 9-9)
- LINC01565 (long independently transcribed non-coding RNA 1565)
- NALF2 (NALCN channel auxiliary factor 2)
- NOLC1 (nucleolar and coiled-body phosphoprotein 1)
- NPAS1 (neuronal PAS domain protein 1)
- NPBWR2 (neuropeptides B and W receptor 2)
- NR2F6 (nuclear receptor subfamily 2 group F member 6)
- NRIP3 (nuclear receptor interacting protein 3)
- OR10J1 (olfactory receptor family 10 subfamily J member 1)
- OXA1L (OXA1L mitochondrial inner membrane insertase)
- PDE4DIP (phosphodiesterase 4D interacting protein)
- PGAM1 (phosphoglycerate mutase 1)
- PMP22 (peripheral myelin protein 22)
- PMPCA (peptidase, mitochondrial processing subunit alpha)
- PSMD2 (proteasome 26S subunit ubiquitin receptor, non-ATPase 2)
- RARB (retinoic acid receptor beta)
- RECK (reversion inducing cysteine rich protein with kazal motifs)
- SPOCK3 (SPARC (osteonectin), cwcv and kazal like domains proteoglycan 3)
- ST3GAL6 (ST3 beta-galactoside alpha-2,3-sialyltransferase 6)
- SYNRG (synergin gamma)
- TBC1D30 (TBC1 domain family member 30)
- TCP10L3 (t-complex 10 like 3 (pseudogene))
- TGM1 (transglutaminase 1)
- TGM2 (transglutaminase 2)
- TP53BP1 (tumor protein p53 binding protein 1)
- VCP (valosin containing protein)
- WASHC3 (WASH complex subunit 3)

Set: CPC001 HCC515 6H-vinblastine sulfate-10.0
